USE1
Homo sapiens, Harmonizome dataset CM4AI KOLF21J CRISPRi Gene Perturbation Atlas

unconventional SNARE in the ER 1 homolog (S. cerevisiae).  (NCBI Entrez Gene Database, 55850)

Set type: gene perturbation
Association: gene-gene perturbation associations by differential expression of gene A following perturbation of gene B
Measurement: gene expression by RNA-seq

Increased expression (522):
RABL2A, CDKN2AIP, STBD1, ZNHIT2, STK32B, HDX, C5orf47, CDH20, CD109, CENPVL3, DDX49, KCNC1, KCNN3, C8orf58, GLYCTK, CHCHD4, SLC15A2, ZNF26, ULK3, RADX, MOB3A, MAT1A, MAPK8IP1, SETD9, NAGPA,
PIERCE2, FAH, ZC3H10, DMWD, ABHD13, TNS1, FAM47E, CMTR2, HSD17B1, ZNF502, POLR3H, MRGPRF, ZNF629, NSDHL, CAGE1, ST8SIA3, PNMA6A, GPATCH1, ACTN2, LOC102723564, SLC10A7, ZNF773, LONRF2, NPIPB9, ATAD3C,
ZNF691, TTPAL, CBLN3, SPON1, UPP2, ARHGEF28, TLR5, CEP126, PODNL1, RAB3A, MYL7, ANGPTL7, FBXL13, CLVS2, COL15A1, COLQ, IL27RA, NMNAT1, ZNF763, TIFA, KLHL21, EFEMP2, SIAE, PRR15, CAMK2N1,
TMEM213, FAM186A, CBR3, INPP5D, PPP1R3C, GEMIN4, EGF, GMPR, GPATCH11, S100B, MSL3, OR2H2, PRR14, POPDC3, ARID5A, NPB, DGKK, LEP, VENTX, NPR2, IDNK, RASGRF1, PRRT1, SEMA3D, RARS2,
ADAMTS14, LECT2, DBP, OR6B1, KIF12, LPA, ST8SIA2, SUSD5, PIGZ, PLIN5, CYP2A13, PPARG, ALOX12, OR2A25, ZNF200, RAB9B, TRMT61A, DNAI2, RBM34, PNMA2, RHOXF2, CDNF, PEX6, RAB19, URM1,
LYRM9, CDX4, GPR3, SLC26A1, C19orf73, ARHGDIG, RNF17, SLC22A10, GJA3, LURAP1, SMOC1, AKAP5, FPR1, INHBA, SLC26A9, SMPDL3A, BNIPL, FGD3, UCN, MYO7A, NYAP1, RELL2, ZBTB42, CYP4A11, TMEM171,
BBS5, FGFRL1, PPT2, HAS2, NFKBIL1, SLC5A11, LCA5, CRYL1, ZSCAN26, NALCN, CRIP2, TTLL6, MYRFL, FTCD, RGPD8, TJP3, MAF, ZSWIM3, SERTAD4, LRRC37A, RCSD1, CMYA5, PTPRE, IL17RC, TEF,
CCDC142, DCDC1, GJB5, PAX7, TFPT, ZBTB16, IRF8, ASPG, IRF1, LIN37, APC2, TFPI, CACNA1F, FAM89B, SLC49A3, LRP3, HLA-DOB, CALR3, REDIC1, MUC4, SPRED3, DERPC, GGTA1, H3C1, VSTM5,
SLC4A5, PLAAT5, CFAP210, SCUBE1, SMIM10, AQP11, RASL11B, INTS15, DNAAF11, CAVIN1, PCDHA13, RIOX1, ZNF70, ARVCF, CLDN19, TBXA2R, POMGNT1, CNNM1, SCN4B, GPKOW, VWA1, MROH8, SNCB, SLC45A1, CHKB,
CCDC9B, H2BC1, CDK20, ITPRID2, COMP, MAMLD1, DDIT3, FAM151B, PCDH20, GAS2L1, NLGN3, ADCY4, BCL3, DAGLA, LINC02798, ADAM11, GBX1, ZBTB7B, GOLGA8A, PSMB9, SPMIP2, RAB33A, CHMP4C, ADRA2B, SYT15B,
ACSS3, SLC35F4, SLC35F6, SCN1B, SCN1A, MPIG6B, CDPF1, INSM1, TMEM37, DLX3, ZNF57, ZNF497, TCAP, MOK, ADAP2, NPIPB12, H4C11, WDR13, CFAP73, EZHIP, SPDYE10, GARIN1B, WDR91, MATN3, DFFB,
CPZ, CYP46A1, HHIP, TMEM115, GDF6, CNBD1, HSF5, CNTN3, APBA1, SYT12, ENDOV, TEP1, PDCL2, ABO, PILRA, ZNF365, GP1BA, STAC2, B4GALT7, CSPG4, GH2, MT1F, CHRM5, RNF103, NPAS1,
MXD3, SLC8A3, TICAM2, FUT5, MTHFSD, CASKIN2, RAB39B, ZNF674, ARL10, RPRM, IER5L, TRIM21, HID1, STARD8, REEP4, BCO2, CBX7, C2orf15, NOMO3, C20orf203, AQP3, GTF2IRD2, SCML1, LCN2, OXSM,
TIGD1, JAKMIP1, SCT, KDM4D, TAC1, FBP2, F2RL1, SLC47A1, NPHS1, ADCY7, GIPR, GRID1, CH25H, PIRT, RPL27, ASB2, RPL23, ACSL5, ZNF136, C11orf71, HR, MAP6D1, RGS19, KCNA6, RINL,
COMMD3, CST6, C14orf93, RPS17, MNMIP1, ZNF576, AFG2A, TRAPPC3, UPP1, S100A4, B2M, FCHO2, ZNF598, PPARGC1B, SP2, DNER, KLC4, ZNF418, RPS27, RNF2, COMMD9, GRN, RPS18, RAB2B, NRP2,
GIGYF1, PRKACB, MPPED2, ZNF346, TAF1A, ADCK1, SYDE1, DYDC2, LDHB, SEC63, FRZB, KIAA1549L, NGLY1, ENO2, CPVL, MOB4, TBCB, EMC4, BFAR, ZNF85, RSBN1L, SEMA3C, PLD6, HSP90AA1, PTPN9,
PANK2, ZNF618, RPL30, SCN5A, THNSL1, KCTD10, SRP14, GNAI2, BZW1, ANKHD1, RPL37, KYAT1, MFGE8, ARPC1A, CTCFL, MAML3, RPS19, FAM204A, SYNE2, ALAS1, IRF2BPL, RPS12, NAXE, PSMD4, RAPGEF6,
POLR2B, SIKE1, GNA13, QKI, NUDT5, ANO2, KCTD15, ABHD17A, PIP4P1, LNX1, ISG20, SECISBP2L, TADA2A, SERINC2, TLCD5, MAF1, MED26, NECTIN3, PDE4DIP, USP49, SIRT3, EIF5AL1, ARHGEF2, GPC2, BEX4,
BPTF, RPL28, ELAVL1, DUSP7, NDNF, ZNF844, ZNF222, ARL6, ZNF780A, ZNF35, EYA2, ZFP69B, H2BC21, PITPNM1, NAGS, REC8, C6orf52, CCDC126, MMP11, FAM53B, RPA2, SIRT5, RPGR, EIF4G2, UBXN4,
ARID2, PRPSAP1, N4BP2L2, RYR1, POLB, CSTB, PSME3, ATP6V1E1, SSH1, FGFBP3, PCBP2, DNAJC8, SLC25A51, HOMER1, DNAJC1, KPNB1, SRSF7, NRIP1, RPL27A, CITED2, RHOC, NUBP2, CRMP1, EPHA4, ARSL,
LGALS3BP, PARD3, PATL2, TCEANC, AP4M1, MOSPD1, ZNF841, DNAJB2, AKAP17A, AZIN2, NOP10, PPP3R1, OSTM1, SDK2, CHCHD1, EYA1, HNRNPDL, NOSIP, VMP1, NBDY, NDUFAB1, TTC21B

Decreased expression (264):
ABAT, ESPN, TRMT13, ZSCAN23, SEC22B, ASB1, ERCC1, PRKAG2, SIPA1L2, AGAP6, PPFIBP2, KRR1, RXYLT1, SMG8, DRAM1, HDAC11, ARHGAP11B, DHX58, PPARGC1A, GAL3ST3, LRRC42, LYPD6B, PRKACA, NOD1, MPV17L2,
SUV39H1, KCNJ6, RARG, ZBTB40, COL21A1, OGN, CDC25B, FGF19, TPCN2, TPK1, ERAP1, CDC50B, AK8, MAST4, MAPK14, AKAP11, NKD1, ATG4B, PARD6A, ZNF614, TSC22D3, NGFR, PTPN6, CYTIP, JHY,
CCND3, ADORA2B, CYP39A1, THBS3, MISO1, TRNAU1AP, ALG6, PPFIA4, HLA-F, PKD2L2, BPNT1, HACL2, FAIM, PARVA, SYT4, CRACDL, KDM1B, MYO15B, MYO15A, SACK1B, OGDHL, SPOUT1, TNFRSF10A, AGMAT, HSD17B2,
MOSPD3, GNL2, NTF3, RUNX3, DNAL4, BRMS1, LACTB2, TMEM44, SLC60A1, METTL1, DBNDD1, PHF7, ESPL1, SCARB2, MMP17, IFT140, TRAF2, MGRN1, IL34, PTGFRN, TMEM200A, DNAAF9, SDHA, RNF185, MTCL2,
RWDD4, GUF1, CDR2, ANKS6, SDHAF4, CLYBL, TIMP3, CYP20A1, ITPR2, STK17A, OSBPL10, RNF19B, TYK2, PGAP4, AGPAT1, RTKN2, PCDH11X, EMC3, MEAF6, TRNT1, TRERF1, PAFAH1B1, PTPN21, TMEM45A, FZD5,
SHKBP1, ZFYVE28, CSMD2, MTCL3, RAD51B, SNX30, SP1, SAE1, CHAF1B, DEPDC5, WRN, PLAAT3, POLE4, MTG2, PCNP, ANAPC10, EIF2B4, UNC5B, DAB2IP, DIS3L2, HDGFL3, SFXN2, CRADD, DOCK3, BLVRB,
EHMT2, CNOT11, CDIPT, DLGAP1, WBP1, HELB, PCMTD2, PDSS1, ANKRD54, MAPDA, NIPAL1, KITLG, TMEM138, NALF2, TEC, ARRDC3, GTF2B, CDCA7L, RCAN2, GINS3, NR1D2, TSPAN33, PSMB8, POFUT1, LINC02983,
MCOLN2, FBXW5, FAM81A, PFKFB4, H2AC16, VAV2, TRIM13, TBC1D13, STRA6, GRAMD4, CORO7, MASTL, EFNA4, CNKSR2, UGCG, CLDN4, GRB7, FAM171B, COPG1, STX17, FAM133B, ECHS1, FANCM, COQ5, ZNF675,
ZCCHC2, HSPA9, MNAT1, WNK1, FGD6, METTL8, FBXL20, APAF1, GORAB, ZNF561, ATP2B4, TTLL1, GNG2, FADS3, BAG3, APEX2, DRC11, ZNF71, BRF1, RUSF1, ANGEL1, RETREG2, TOP2A, RTL4, CFAP92,
SLC19A2, PSRC1, GALT, METRN, CPT1A, PML, FOXP1, ATP4A, EPHA2, DMC1, PIGW, RNASEH2A, CKMT1B, ZC3H12A, IFI30, MDP1, ARIH1, SMC2, FLYWCH2, ROBO3, CLHC1, CRY2, PPIL2, NNAT, KANK4,
PZP, TRIM4, NEBL, DONSON, ACACB, YIF1B, TBC1D24, SCAF1, TCTN1, TSEN54, TCAIM, REEP5, CNMD, NECTIN1
